IPO7
Homo sapiens, Harmonizome dataset CM4AI KOLF21J CRISPRi Gene Perturbation Atlas

importin 7. The importin-alpha/beta complex and the GTPase Ran mediate nuclear import of proteins with a classical nuclear localization signal. The protein encoded by this gene is a member of a class of approximately 20 potential Ran targets that share a sequence motif related to the Ran-binding site of importin-beta. Similar to importin-beta, this protein prevents the activation of Ran's GTPase by RanGAP1 and inhibits nucleotide exchange on RanGTP, and also binds directly to nuclear pore complexes where it competes for binding sites with importin-beta and transportin. This protein has a Ran-dependent transport cycle and it can cross the nuclear envelope rapidly and in both directions. At least four importin beta-like transport receptors, namely importin beta itself, transportin, RanBP5 and RanBP7, directly bind and import ribosomal proteins. [provided by RefSeq, Jul 2008] (NCBI Entrez Gene Database, 10527)

Set type: gene perturbation
Association: gene-gene perturbation associations by differential expression of gene A following perturbation of gene B
Measurement: gene expression by RNA-seq

Increased expression (435):
GNMT, NCMAP, FUT4, LRFN1, NANP, ABCC9, MOB2, IL11, UCMA, SAPCD2, PXDC1, LRMDA, FASTKD3, GMNC, ZBTB47, CA3, RPL3L, LONRF2, CIART, ZNF688, NFATC1, ARHGEF17, ASB2, HLA-DOB, USP35,
ACSL6, HESX1, EFEMP2, DPEP1, MITF, DGAT2L6, QRFPR, LRRC61, CPTP, RBM43, KCNC1, GNB3, SOX30, PCDHB16, CERS3, KLF9, PLCL1, FKBPL, TMSB15C, IL6ST-DT, CCDC194, CRYZL2P-SEC16B, PTGER3, EOLA1, CPEB2,
NAT1, H2BC26, CCNB3, MRPL53, DRICH1, SLC30A3, H4C4, C20orf204, TUBB1, SLC22A13, SYCP3, MEI1, SIGLEC7, ASB16, HNRNPA1L2, IQCN, GARIN6, ADAMTS5, RP1L1, SLC5A9, FGF23, NYAP1, CFAP74, STKLD1, ABCC2,
GPR52, HPCAL4, ADRB2, CTHRC1, NXPH2, GARIN1B, SLC16A11, ADCK5, NPPC, CFAP141, RETSAT, CIITA, RGPD6, SERPINF1, ZNF324B, DNAJB11, FAM229A, OR6A2, MROH6, PLP2, DLX4, PRSS36, PLK3, KYNU, CCDC33,
ZNF343, SPMAP2L, SPMIP4, LGR5, ARRDC3, LCN15, RDH12, SFXN3, CRIPTO3, TNFSF10, LRRC37A, LINC02560, MAP3K4-AS1, ANKRD42-DT, TNIP3, ZNF181, FAM221B, ARSI, CA9, GADL1, CPHXL2, PTGER1, GNAT2, SPATA31H1, FAM3A,
KLB, FAM107A, OPRM1, HPS6, PLG, MMD2, PNPLA5, PLEK2, OR2D3, FAM131C, ADPRH, ALG10B, TARS1, PPM1J, RGS22, SPDYC, SLC12A7, FAM186A, STAC2, IQUB, MYB, TRIM34, TRIM38, RHCE, ZNF222,
MGAT4A, IGSF23, NBPF14, PIRT, CNNM1, ASB9, ALX3, XKR5, CFC1, CAPN6, ABO, LSM11, HSPA12B, APOBEC4, PDE1B, PGF, SNX27, CCDC198, CFAP119, PCDHB12, WDR31, KASH5, ACTL8, TM6SF2, PCDHGA10,
EFHB, RHBDL2, H4C2, ZCWPW2, PRB1, SLC22A16, ANGPT1, OVGP1, TRIM69, ITK, EDAR, BHLHA9, TFEC, ADGRG1, NHLRC1, KCNAB1, ZNF575, S1PR3, TMEM17, MSX1, TMEM233, MEOX2, ANXA10, ARHGAP9, GAS1,
KCNG2, AMBP, TSGA10IP, NDRG1, PPP1R14C, TDRD12, SLC52A3, HPD, ERMAP, PRM1, TLL1, RARB, TIGD1, PLET1, MRAP, TNFRSF25, LIME1, NRIP2, RRH, SERPINA5, MUC16, SHISA9, DRD3, IRGM, CDHR4,
NOX3, CXCR6, C17orf107, AURKC, NCR3LG1, LRRC32, ZNHIT2, HTR2B, GNG8, TMEM150B, RPA4, ITGBL1, ALPK1, KLHL6, ADGRA2, SYNE3, EFCAB8, GP5, NLRC3, ZNF707, ERICH6, FCN3, ZCCHC18, PHOX2A, TM4SF18,
MRGPRF, GPR150, SLC35F4, RBPJL, WIF1, GLDN, NKX6-1, MAP1A, CCDC78, SLC17A3, CFI, CFP, UPK1A, UPK1B, CCDC177, GOLGA8M, SLC18A1, ZNF835, NYX, MYLK3, LOXHD1, MXRA5, MAOB, MAOA, MESP2,
SERPINI2, EPHA10, MOB3C, ZNF843, RIPPLY2, SMIM10, EIF5AL1, CALY, FAT2, PRTN3, SCD5, PLA2G12A, CHST13, PLD6, DOCK8, EMILIN3, EIF3G, TGM1, KCNK15, LAG3, TRMT10A, IL17C, APOA5, OR6B1, CHST1,
NELL1, ZNF829, PIK3R6, SNTN, SYTL3, FOXP3, MFNG, LRRC38, SPX, C10orf90, ALDH1A1, CHTF8, TMEM184A, KISS1R, ATG4A, DNAJA4, SLC39A13, RASSF9, MPL, TRPC5OS, B3GNT3, SPHK1, SPN, SMCO2, IL23A,
IL23R, CCDC83, CNTN2, PLA2G10, FAM110D, LDHC, HYPK, PAGE2B, POU3F4, NAT16, PSORS1C1, C4orf33, KCNJ11, TBC1D26, TCF21, KCNJ13, SULT2B1, SLC24A4, PDCD6, NUTM2E, TRIM23, RGN, CRAMP1, ASL, PHF10,
TRIM44, TRPM4, ACVR1, CD72, EIF3D, CLDN7, SNCB, LTBP3, BNIP1, C5orf63, LURAP1, COMMD9, ALDOA, PBDC1, LAPTM4B, USP30, RGS2, GMPPB, CELSR3, LAMB2, BCO2, NDOR1, KHDRBS2, MRM2, RBBP7,
SHISA4, CCDC183, TBC1D9, TOE1, ST3GAL4, RASL11B, STARD5, UNC13B, SCRN1, MYH10, ST8SIA3, MAN2C1, HMGB2, FBXO8, STIP1, PPP1R15B, ZCCHC10, JAZF1, CEP162, CD109, CAPN5, TMEM258, CAPNS1, RPF2, PIP5K1A,
ECD, MRPL34, THG1L, HMOX2, USP40, ILK, IRGQ, NDUFAF4, MRPL57, MCM3, KIF15, ZC3H8, ARLN, NDUFAB1, MINDY3, SRGAP2B, CADPS, HELZ, GFOD1, PPIH, XRCC6, OAZ1, FRAS1, BAP1, FAAH2,
PUS3, SCLY, JPT2, NAA20, H1-10, TCF3, CSDE1, TYK2, ETFDH, GDF11

Decreased expression (230):
DHRS1, RAB15, KLC3, PWWP2B, IRF1, TNNT2, TMEM214, SORCS2, DYNLT5, DMAP1, KREMEN2, CC2D1B, GPR135, SLC26A3, TMEM114, ZNF34, CSF1, DPP4, GOLGA6L10, TMEM26, ZNF674, SPDYE6, SPSB2, NSG1, SAP25,
SGMS2, ZFP30, TFCP2L1, ZNF530, ZBTB17, BIK, OR2A14, DTX1, P4HA3, HRH3, RIPOR1, SFRP4, CYP3A5, EFNA1, MKX, ZFTRAF1, FNDC11, ZNF723, PBLD, IDUA, ZNF383, KLHL15, TDRD7, H4C16, SLC67A1,
RAB3A, OSBPL7, TMEM35A, FAAP24, BOLA2B, FBXO48, EPB41L1, ALDH3A2, CNKSR1, ADA2, RAMAC, DVL2, ANGPTL1, NPDC1, QTGAL, PRRG3, TBC1D25, CCM2, AMMECR1L, TEAD4, SDC2, MSL1, USHBP1, TWF2, CSNK2A1,
EPS8, ALG2, L3MBTL1, MEIOC, TMEM35B, PLAUR, AMPD3, CDH11, DNPH1, CHST10, ASB13, ZNF18, SH3PXD2B, TCEANC2, DDHD2, FBXL2, AFAP1, TIGD7, PPT2, ALKAL2, HIVEP2, PRPF39, TNKS2, TSPAN11, PAPOLA,
USP36, BTBD3, MYH9, ZNF502, PAXBP1, LIN28A, ZNF878, TFPT, NOS1, PDCL3, CDPF1, MOSPD3, TLL2, PLEKHM1, CABIN1, FRMD4A, GCNT4, TMEM87B, SIGMAR1, CPNE2, BICRA, SEPTIN1, NOMO3, ZNF385C, SNX21,
TFIP11, ZNF845, GRM3, GALC, SWT1, MYOM1, FBXW12, PCDHB3, C14orf39, VCF1, GARS1, IARS2, SOX9, PLXNB2, ANKRD39, RHOT1, CLN8, POC1A, UBQLN1, KYAT3, KDM2A, TTC21B, GTPBP1, SPARC, AVPI1,
CCDC157, NFATC2, CD44, GJC3, DNALI1, BBS1, SLC6A11, HAS2, SOX11, TRPC3, TRIB3, MOGAT1, TRMT61A, ZNF41, CCDC71L, RET, NELFCD, RP2, APEH, WIPI2, VRK1, BUB1B, NPC1, DRAM2, RPL4,
CCDC148, EIF2AK2, TCP11L1, OARD1, SMARCC1, NKRF, MPP2, MECP2, DOK4, HARBI1, FLRT2, ZNF354B, MBNL3, GALNT16, HRK, RTEL1, RASIP1, TMSB15B, RBKS, PCF11, HMG20B, RBM25, IQCH, TP53I3, TWNK,
ATP6AP1, RCCD1, TSPAN33, CAMK2N1, WASHC5, CPNE1, SENP2, IBTK, ARID3B, SAMTOR, STPG2, STXBP1, MTMR6, ASPHD2, TBCC, ABHD13, ANAPC5, VCL, SLC7A8, CPNE4, KIAA1143, HLA-C, DNAJB12, RGS12, CRLF3,
IL4R, MED7, EDA2R, DENND2A, ZNF253
